Organism: Homo sapiens
Source: Enrichr library LINCS L1000 Chem Pert Consensus Sigs
Set type: genes differentially expressed after treatment with a drug or compound
Resource: https://maayanlab.cloud/sigcom-lincs/#/Download

Up-regulated or higher (245):
ABCB1, ABL1, AFF1, AGO2, AKAP8, AKAP8L, AKAP9, ALDH8A1, ANKRD10, ARC, ARID4B, ASNS, ASXL2, ATAD2, ATF3, ATF4, ATP5MC2, ATP6V1G1, BAG3, BAZ1A, BTG1, C1QA, CAPN2, CAPN6, CCL19,
CCL2, CCNL1, CDH19, CEBPB, CEBPG, CEP350, CHAC1, CHD1, CHORDC1, CHST11, CKS2, CLCA1, CLIC4, CLK4, CLU, CNOT4, CPNE1, CREB3L2, CSRP1, CXCL13, CXCL14, CXCL8, CXCL9, DCLRE1C, DDIT3,
DDIT4, DDX39A, DDX3X, DIPK1A, DKK1, DMTF1, DNAJA1, DNAJB1, DNAJB4, DNAJB9, DNAJC6, DSG3, DUSP4, DUSP6, EGR1, EIF2AK3, EIF2S3, EIF3D, EIF3E, EIF3G, EIF4A2, ELANE, ELF1, F2RL1, FABP1,
FAM193A, FGL2, FKBP11, FNBP4, FOS, FXR1, FYB1, GABPB1, GDF15, GEM, HBP1, HERPUD1, HLA-DQA1, HMOX1, HPRT1, HSP90AA1, HSP90AB1, HSPA1A, HSPA5, HSPA6, HSPA8, HSPB1, HSPD1, HSPE1, HSPH1,
IER5, IFI27, IFRD1, IKZF1, IL6R, ING3, INTS6, IRS2, ISG20, ITPRID2, JMJD1C, JMJD6, JUN, JUNB, KCTD12, KCTD5, KDM5A, KDM6A, KHDRBS3, KIF14, KLF4, KLF9, KLHL24, KLK6, KMT5B,
KRT14, KRT20, KRT5, KRT6A, LPAR1, LPP, LTBP3, LYPD1, MAFB, MAOA, MAP4K4, MAST4, MBNL2, ME1, ME2, MED13, MED17, MMP9, MMRN1, MPHOSPH8, MRPL18, MT1E, MT1G, MT1H, MT1HL1,
MT1X, MTHFD2, MUC2, MYC, MYLIP, NAA16, NFIL3, NOP53, NOTCH2NLA, NPM1, NR4A2, NRIP1, NUP58, NXF1, ODC1, OGT, OSER1, PGF, PHGDH, PIK3CA, PPP1R10, PPP1R15A, PRKCD, PRKX, PSAT1,
PSPC1, PTGER4, PTP4A1, RAB14, RABGAP1, RAPGEF2, RBBP6, RBM39, RIPOR2, RNF138, RPL10, RPS6KA3, RSRC2, S100A6, S100B, S100P, SAT1, SCAND1, SCML1, SEC24B, SELE, SERPINH1, SETX, SLC20A1, SLC27A2,
SLC35D1, SLC3A2, SLC43A1, SLC7A11, SMURF2, SOD1, SPATS2L, SQSTM1, SSR4, ST3GAL1, ST7, STIP1, TBL1XR1, TBX2, TBX3, TCP1, TENT5A, TENT5C, TES, TEX10, TGFBR2, TMEM87A, TOB1, TOB2, TRIM38,
TSC22D2, TSC22D3, TSPYL2, TXNL4B, UBA52, UBB, USP7, USP9X, USPL1, WAC, XBP1, ZBTB11, ZC3HAV1, ZFP36L2, ZG16, ZMYM2, ZNF124, ZNF189, ZNF394, ZRSR2

Down-regulated or lower (245):
RCBTB2, OLFM4, ESYT1, PER3, ALDH3A2, ADA2, CHST12, ANXA3, SUCLA2, TREM1, MGLL, LAMP5, RNH1, COX16, HBB, CCNB1, LGR4, COL1A2, TNNT1, SCGB2A2, ZMPSTE24, C5AR1, FBN1, CETN3, ACTR10,
ITGBL1, SALL2, ZDHHC11, ADGRF5, FGFR3, NMU, TCTN2, RRM1, FKBP1B, SCD5, PTCH1, LAMB1, TYRP1, DHRS1, TKTL1, CTNNBIP1, STX2, FBLN1, ANXA6, SCGB1A1, VAT1, STEAP3, SCNN1A, KIF2C, ALOX5,
CKB, ISOC2, BTBD3, MAPK13, ACADM, PIGK, KAZN, CCNA2, SHB, TFRC, CLIC3, HMGN3, SPRY1, POLR2E, MCM3, IMPA2, NDNF, CADM1, SDHC, TAGLN2, CCND2, RACGAP1, CDC25B, DRAM1, KCNK3,
COX7A1, SPON1, ANGPTL2, FOXF1, GREM1, SRD5A1, PDE4A, SYNDIG1, MTMR11, DPYSL3, TMC5, DACT1, GALC, ACO1, PXMP2, COL5A2, OPHN1, MDFIC, PPP1R17, B4GAT1, GPC4, GATM, NUAK1, LMNB2, PGRMC2,
NEBL, SUB1, MN1, WNT5A, PSME3, IGFBP4, CXCR4, LUM, SERPINE2, PLLP, LRRC15, RPA1, RPS6KA1, GLRX5, SMARCA1, SPARC, MEFV, HSD17B10, TMEM45A, ACKR3, QPCT, INSM1, HMGN4, PLBD1, DAPK1,
NBN, VTCN1, LIMCH1, TTC39A, CA14, ARMCX2, EIF5A, BAD, PCNA, GLO1, ASCL1, DFFA, NEK2, CENPU, ACTA2, IARS2, FGFR1, COL3A1, TRMT5, GINS1, PROM1, SMYD2, PLAAT3, HEY1, G0S2,
ANOS1, GM2A, HSD11B1, SIRT3, PODXL, RARRES2, AMIGO2, LAMP3, SLC39A8, CCL4, MET, NDUFA5, HOPX, SEMA3C, SCG5, PRKAR2B, RIC8A, TUBB6, PTGIS, TATDN2, REXO2, TMX1, GNPTAB, EGLN3, GRP,
SIRPA, FOCAD, ICMT, ID4, NFE2L3, PTPRD, CDC20, SLCO2A1, AHSP, EMP2, LPCAT1, VTI1B, UCHL1, EPHA3, TFPI2, CD44, SORL1, CAV2, MTHFD1, LPAR6, CDK1, EPHX1, MYD88, CAPG, FPGS,
TCF21, ENPP4, ERBB4, AKT1, COMP, PIK3C2B, UBE2N, MYRF, STMN1, TUBB2A, NREP, AEBP1, WDR41, ADO, HMG20B, VCAN, TYMS, SLC12A8, GPM6A, DKK3, DACH1, NME7, IFITM1, TSPAN12, IGFBP5,
MXRA7, EXPH5, SPAG16, SRI, BLCAP, RBP1, RAB25, NLRP2, HPGD, LIPA, FOXM1, SOSTDC1, PEX11B, IFT57, AUTS2, GPR37, LIN28A, GPRC5B, TOP2A, EBNA1BP2

Gene set: N-Bromoacetyltryptamine
